# LJP006 HA1E 24H-WZ-4-145-1.11

Organism: Homo sapiens
Source: Enrichr library LINCS L1000 Chem Pert
Set type: genes differentially expressed after treatment with a drug or compound
Resource: https://clue.io/

Up-regulated or higher (117):
ABHD4, ACP5, ALOX5, APOC1, ARID5B, ASS1, BAMBI, BST2, C1QB, C1R, C1S, CASP1, CASP10, CCL18, CCN3, CCN5, CCPG1, CD55, CEACAM1, CEACAM6, CEBPD, CEP15, CLDN3, COL10A1, COL11A1,
COMP, CRISPLD2, CTSK, CYB561, CYP1B1, DAPK1, DCN, DDX60, ECH1, EFHD1, EFNA1, EIF2AK2, FGFR2, FTH1, GADD45B, GAGE3, GBP1, GDPD5, GLUL, GPNMB, GRN, HERC5, HNMT, HPSE, HSD17B6,
ICAM1, IFI16, IFI27, IFI35, IFI44, IFI44L, IFI6, IFIH1, IFIT1, IFIT2, IFIT3, IFITM1, IFITM2, IFITM3, IQGAP1, IRS2, ISG15, ITM2B, KLHL24, KRT18, LAMP2, LIMCH1, LPAR6, MCOLN1, MFAP5,
MTUS1, MX1, MX2, NNMT, NUPR1, OAS1, OAS2, OAS3, PALLD, PAPSS2, PARP12, PBXIP1, PLAAT3, PLSCR1, PON3, PRUNE2, PSMB9, PTGIS, RARRES2, RSAD2, RTN3, SCYL3, SERPINB9, SERPING1, SFRP4,
SLC25A4, SLC46A3, SQOR, SQSTM1, STAT1, SULF1, THBS2, TMEM140, TMEM176B, TNFSF10, TP53, TPP1, TRIM22, TUFT1, UBE2L6, USP18, XAF1

Down-regulated or lower (73):
ABCC4 ADRB2 AK4 AKR1B10 AKR1C1 ALCAM ALDH3A1 APOA2 ARHGDIB ASAP2 BOP1 CA12 CCND1 CEP170 CHST2 CLTB COL6A1 COL6A2 DCBLD2 DDIT4 ECI2 EGFR EIF6 EMP3 ENO1
F3 FABP5 FEZ2 FOSL1 FOXF1 GLIPR1 HAS2 HLA-DPA1 HLA-DRA HOMER2 IL6ST JUN LEF1 LGALS2 MLLT11 MOK MYO10 NETO2 NKX3-1 NOP16 NQO1 NRG1 NT5DC2 NT5E ODC1
PDGFC PHLDA1 PLOD2 PRR7 RIOX2 RRAD SACS SERPINB2 SFRP1 SLC2A1 SOX9 STC1 TCF4 TFF3 TGFA TGFBR2 TM4SF1 TOMM34 TPBG TUBB2A VCAN VDAC1 VEGFC
